Organism: Homo sapiens
Source: Harmonizome dataset Tahoe Therapeutics Tahoe 100M Perturbation Atlas
Set type: drug perturbation
Association: gene-drug perturbation associations by differential expression of gene following drug perturbation
Measurement: gene expression by RNA-seq

Increased expression (100):
- B2M (beta-2-microglobulin)
- STC1 (stanniocalcin 1)
- HSPA5 (heat shock protein family A (Hsp70) member 5)
- COL6A3 (collagen type VI alpha 3 chain)
- SERPINE1 (serpin family E member 1)
- TGFBI (transforming growth factor beta induced)
- IGFBP3 (insulin like growth factor binding protein 3)
- ITGA2 (integrin subunit alpha 2)
- CXCL8 (C-X-C motif chemokine ligand 8)
- CD44 (CD44 molecule (IN blood group))
- LRRFIP1 (LRR binding FLII interacting protein 1)
- HSP90AA1 (heat shock protein 90 alpha family class A member 1)
- CANX (calnexin)
- NAMPT (nicotinamide phosphoribosyltransferase)
- HLA-B (major histocompatibility complex, class I, B)
- CALU (calumenin)
- KYNU (kynureninase)
- IGFBP7 (insulin like growth factor binding protein 7)
- FTL (ferritin light chain)
- ARRDC3 (arrestin domain containing 3)
- HLA-A (major histocompatibility complex, class I, A)
- ECE1 (endothelin converting enzyme 1)
- SOD2 (superoxide dismutase 2)
- IL6 (interleukin 6)
- ENO1 (enolase 1)
- EXT1 (exostosin glycosyltransferase 1)
- ELL2 (elongation factor for RNA polymerase II 2)
- CALR (calreticulin)
- AKAP12 (A-kinase anchoring protein 12)
- SERPINE2 (serpin family E member 2)
- HSP90AB1 (heat shock protein 90 alpha family class B member 1)
- IMMP2L (inner mitochondrial membrane peptidase subunit 2)
- FN1 (fibronectin 1)
- ADM (adrenomedullin)
- HNRNPA2B1 (heterogeneous nuclear ribonucleoprotein A2/B1)
- DKK3 (dickkopf Wnt signaling pathway inhibitor 3)
- TFPI2 (tissue factor pathway inhibitor 2)
- DSCAM (DS cell adhesion molecule)
- HSP90B1 (heat shock protein 90 beta family member 1)
- PGK1 (phosphoglycerate kinase 1)
- ZC3HAV1 (zinc finger CCCH-type containing, antiviral 1)
- TPT1 (tumor protein, translationally-controlled 1)
- GOLGA4 (golgin A4)
- RPS8 (ribosomal protein S8)
- ERRFI1 (ERBB receptor feedback inhibitor 1)
- EEF1A1 (eukaryotic translation elongation factor 1 alpha 1)
- MAP4K4 (mitogen-activated protein kinase kinase kinase kinase 4)
- HSPA8 (heat shock protein family A (Hsp70) member 8)
- MYH9 (myosin heavy chain 9)
- SIPA1L1 (signal induced proliferation associated 1 like 1)
- SQSTM1 (sequestosome 1)
- RAB1A (RAB1A, member RAS oncogene family)
- PABPC1 (poly(A) binding protein cytoplasmic 1)
- LGALS1 (galectin 1)
- ANXA1 (annexin A1)
- SPTBN1 (spectrin beta, non-erythrocytic 1)
- ZSWIM6 (zinc finger SWIM-type containing 6)
- HSPH1 (heat shock protein family H (Hsp110) member 1)
- POM121 (POM121 transmembrane nucleoporin)
- BNIP3L (BCL2 interacting protein 3 like)
- ANXA2 (annexin A2)
- HIVEP2 (HIVEP zinc finger 2)
- KPNA4 (karyopherin subunit alpha 4)
- HNRNPA1 (heterogeneous nuclear ribonucleoprotein A1)
- SLC39A14 (solute carrier family 39 member 14)
- PPP1R15A (protein phosphatase 1 regulatory subunit 15A)
- FAM13A (family with sequence similarity 13 member A)
- MYL6 (myosin light chain 6)
- SPAG9 (sperm associated antigen 9)
- ACVR1 (activin A receptor type 1)
- ARID4B (AT-rich interaction domain 4B)
- ERBIN (erbb2 interacting protein)
- HNRNPU (heterogeneous nuclear ribonucleoprotein U)
- YIPF5 (Yip1 domain family member 5)
- UBR4 (ubiquitin protein ligase E3 component n-recognin 4)
- LAMC1 (laminin subunit gamma 1)
- TNIP1 (TNFAIP3 interacting protein 1)
- TENT2 (terminal nucleotidyltransferase 2)
- SEC31A (SEC31 homolog A, COPII component)
- N4BP2L2 (NEDD4 binding protein 2 like 2)
- WNK1 (WNK lysine deficient protein kinase 1)
- BZW1 (basic leucine zipper and W2 domains 1)
- KMT2E (lysine methyltransferase 2E (inactive))
- UBE2H (ubiquitin conjugating enzyme E2 H)
- SF3B1 (splicing factor 3b subunit 1)
- TFG (trafficking from ER to golgi regulator)
- TRA2A (transformer 2 alpha homolog)
- GFPT1 (glutamine--fructose-6-phosphate transaminase 1)
- TMED9 (transmembrane p24 trafficking protein 9)
- MTDH (metadherin)
- ZNF395 (zinc finger protein 395)
- GFPT2 (glutamine--fructose-6-phosphate transaminase 2)
- WNT5A (Wnt family member 5A)
- SMG1 (SMG1 nonsense mediated mRNA decay associated PI3K related kinase)
- DDIT4 (DNA damage inducible transcript 4)
- COL3A1 (collagen type III alpha 1 chain)
- NAP1L1 (nucleosome assembly protein 1 like 1)
- FNDC3A (fibronectin type III domain containing 3A)
- PTMA (prothymosin alpha)
- PRPF40A (pre-mRNA processing factor 40A)

Decreased expression (100):
- TMSB10 (thymosin beta 10)
- CDH13 (cadherin 13)
- VIM (vimentin)
- MT2A (metallothionein 2A)
- EGFR (epidermal growth factor receptor)
- AKAP9 (A-kinase anchoring protein 9)
- TIMP3 (TIMP metallopeptidase inhibitor 3)
- MT1X (metallothionein 1X)
- GBE1 (1,4-alpha-glucan branching enzyme 1)
- TANC2 (tetratricopeptide repeat, ankyrin repeat and coiled-coil containing 2)
- NRXN3 (neurexin 3)
- SPARC (secreted protein acidic and cysteine rich)
- AP3B1 (adaptor related protein complex 3 subunit beta 1)
- PTPN12 (protein tyrosine phosphatase non-receptor type 12)
- EFNA5 (ephrin A5)
- NAV1 (neuron navigator 1)
- RTN4 (reticulon 4)
- TRIO (trio Rho guanine nucleotide exchange factor)
- MRPS6 (mitochondrial ribosomal protein S6)
- HMGA2 (high mobility group AT-hook 2)
- NBAS (NBAS subunit of NRZ tethering complex)
- ATP2C1 (ATPase secretory pathway Ca2+ transporting 1)
- MMAB (metabolism of cobalamin associated B)
- TSPAN5 (tetraspanin 5)
- TSC22D2 (TSC22 domain family member 2)
- WSB1 (WD repeat and SOCS box containing 1)
- SLC8A1 (solute carrier family 8 member A1)
- KIF16B (kinesin family member 16B)
- KCNMA1 (potassium calcium-activated channel subfamily M alpha 1)
- MBD5 (methyl-CpG binding domain protein 5)
- SEMA3A (semaphorin 3A)
- PKM (pyruvate kinase M1/2)
- RBM33 (RNA binding motif protein 33)
- SEC24D (SEC24 homolog D, COPII component)
- UPF2 (UPF2 regulator of nonsense mediated mRNA decay)
- TFPI (tissue factor pathway inhibitor)
- RASA2 (RAS p21 protein activator 2)
- ALK (ALK receptor tyrosine kinase)
- AKT3 (AKT serine/threonine kinase 3)
- PDE10A (phosphodiesterase 10A)
- CSMD2 (CUB and Sushi multiple domains 2)
- PDSS2 (decaprenyl diphosphate synthase subunit 2)
- ZNF638 (zinc finger protein 638)
- SMURF2 (SMAD specific E3 ubiquitin protein ligase 2)
- PPIG (peptidylprolyl isomerase G)
- TOP2A (DNA topoisomerase II alpha)
- CENPF (centromere protein F)
- OGA (O-GlcNAcase)
- SEPTIN2 (septin 2)
- KRIT1 (KRIT1 ankyrin repeat containing)
- LMNA (lamin A/C)
- SCLT1 (sodium channel and clathrin linker 1)
- STRN3 (striatin 3)
- TCF25 (TCF25 ribosome quality control complex subunit)
- IBTK (inhibitor of Bruton tyrosine kinase)
- COL6A2 (collagen type VI alpha 2 chain)
- FOSL1 (FOS like 1, AP-1 transcription factor subunit)
- CDK19 (cyclin dependent kinase 19)
- TNKS (tankyrase)
- DST (dystonin)
- FAF1 (Fas associated factor 1)
- TPX2 (TPX2 microtubule nucleation factor)
- HDLBP (high density lipoprotein binding protein)
- SMYD3 (SET and MYND domain containing 3)
- ITGBL1 (integrin subunit beta like 1)
- BIRC6 (baculoviral IAP repeat containing 6)
- SSBP2 (single stranded DNA binding protein 2)
- ZMYND8 (zinc finger MYND-type containing 8)
- LOC112694756 (uncharaterized LOC112694756)
- EGR1 (early growth response 1)
- MYOF (myoferlin)
- SRSF11 (serine and arginine rich splicing factor 11)
- ANKRD28 (ankyrin repeat domain 28)
- RPAP2 (RNA polymerase II associated protein 2)
- ECT2 (epithelial cell transforming 2)
- TNS3 (tensin 3)
- ATP11B (ATPase phospholipid transporting 11B (putative))
- PHLDA1 (pleckstrin homology like domain family A member 1)
- LRCH3 (leucine rich repeats and calponin homology domain containing 3)
- VEGFA (vascular endothelial growth factor A)
- ACAP2 (ArfGAP with coiled-coil, ankyrin repeat and PH domains 2)
- UBE2O (ubiquitin conjugating enzyme E2 O)
- NAV2 (neuron navigator 2)
- KMT2A (lysine methyltransferase 2A)
- REV3L (REV3 like, DNA directed polymerase zeta catalytic subunit)
- SPATS2L (spermatogenesis associated serine rich 2 like)
- CD109 (CD109 molecule)
- OSBPL8 (oxysterol binding protein like 8)
- PHACTR4 (phosphatase and actin regulator 4)
- ACTN4 (actinin alpha 4)
- GARS1 (glycyl-tRNA synthetase 1)
- RELCH (RAB11 binding and LisH domain, coiled-coil and HEAT repeat containing)
- OSMR (oncostatin M receptor)
- AFF3 (ALF transcription elongation factor 3)
- DIP2A (DIP2 acetate--CoA ligase A)
- FRMD4A (FERM domain containing 4A)
- C1D (C1D nuclear receptor corepressor)
- GPCPD1 (glycerophosphocholine phosphodiesterase 1)
- WDFY3 (WD repeat and FYVE domain containing 3)
- VKORC1L1 (vitamin K epoxide reductase complex subunit 1L1)

Gene list: ML264_SW 1088
ML264 perturbation in SW 1088 cell line (Tahoe Therapeutics)
